TBK1 KD human GSE17643 sample 2624
Homo sapiens, Enrichr library Gene Perturbations from GEO

Study: GSE17643
Set type: genes differentially expressed after knockdown, knockout, mutation or overexpression of the named gene
Resource: http://www.ncbi.nlm.nih.gov/geo/

Up-regulated or higher (330):
ACOT7, ACSL3, AHNAK2, AIMP2, ALDOA, ANXA1, ANXA2, AP2S1, ARAF, ARF4, ARL6IP5, ARPC5, ATOX1, ATP5MC1, ATP5MF, ATP5MG, ATP5MJ, ATP5PD, ATP5PF, ATP5PO, ATP6V0B, ATP6V0C, ATP6V0D1, ATP6V1G1, B2M,
BASP1, BCAP31, BEX3, BLCAP, CCND3, CCNG1, CCT3, CCT5, CD24, CD63, CD81, CDH3, CDK2AP1, CDKN1A, CEBPB, CERS2, CFL1, CHCHD2, CIAPIN1, CIB1, CKAP4, CLIC1, CLTC, CMC2, CMTM6,
CNOT7, COA3, COX4I1, COX6A1, COX6B1, COX6C, COX7A2, COX7A2L, COX7B, COX7C, COX8A, COXFA4, CRELD2, CSTA, CTSC, CUTA, CYCS, DAD1, DAZAP2, DBI, DCTPP1, DEK, DHCR24, DSTN, DYNLL1,
DYNLRB1, DYNLT1, EIF1, EIF3K, EMP3, ETHE1, FABP5, FAM32A, FAT2, FAU, FERMT1, FGFBP1, FTH1P5, FTL, FZD6, G0S2, GCLM, GGCT, GINS1, GINS2, GNG5, GOLGA7, GOT2, GPX1, GPX3,
GSTO1, GSTP1, GTF3A, H2AZ1, H3P6, HIF1A, HIGD1A, HINT1, HLA-A, HMGA2, HMGN3, HMGN4, HSBP1, HSD17B10, HSPA5, IER2, IFITM2, IFITM3, IRAK1, ITGAE, JTB, KDELR2, KLF10, KRT10, LAMC2,
LAMTOR5, LAPTM4A, LDHB, LEPROT, LGALS1, LIPA, LRRC47, LRRC59, LSM1, MAGED1, MANF, MAP2K1, MAPRE1, MDH2, MGST3, MIF, MIR1244-3, MLLT11, MORF4L1, MORF4L2, MPRIP, MRPL22, MRPL49, MRPL58, MRPS17,
MSMO1, MSN, MTCH1, MTHFD2, MYL12B, MYL6, MZT2A, NARS1, NBPF10, NBPF15, NDFIP1, NDUFA1, NDUFA6, NDUFAB1, NDUFB1, NDUFB2, NDUFB4, NDUFS5, NEDD8, NFKBIA, NGRN, NOP10, NPM1, NPTN, PANK2,
PARK7, PCLAF, PCNA, PDLIM1, PFDN1, PFDN2, PFN2, PGAM1, PHB2, PIP4K2C, PLAU, PLEK2, PLP2, PLS3, PNP, POLR1D, POLR2G, POLR2L, POMP, PPIA, PPIF, PPP2CA, PPP2CB, PRDX1, PRNP,
PSMA6, PSMB1, PSMB3, PSMB6, PSMB7, PSMD10, PSMD14, PSMD2, PTDSS1, PTMA, PTMAP5, PTTG1, PUDP, RAB13, RAB1A, RAB38, RAB5IF, RAB9A, RBCK1, RBX1, REXO2, RHOD, RIN2, RPL10, RPL13A,
RPL19, RPL22, RPL26, RPL28, RPL30, RPL32, RPL35, RPL36, RPL36A, RPL39, RPL41, RPLP1, RPLP2, RPS12, RPS13, RPS15, RPS15A, RPS16, RPS17, RPS18, RPS19, RPS20, RPS21, RPS23, RPS24,
RPS26, RPS27, RPS27A, RPS27L, RPS28, RPS29, RSL24D1, RTRAF, S100A10, S100A11, S100A2, SAA2, SAE1, SDC1, SDC4, SEC11A, SEC61B, SELENOW, SEM1, SEPTIN7, SF3B5, SFN, SKP1, SLC20A1, SLC25A5,
SLC25A6, SLC39A6, SLIRP, SLPI, SNRNP25, SNRPB, SNRPD2, SNRPD3, SNRPG, SNX3, SNX6, SNX7, SQOR, SRP14, SRP19, SSR2, STARD7, SUMO3, TFRC, TGFBI, TIMM8B, TMA7, TMED5, TMEM14A, TMEM258,
TMEM97, TMSB10, TOMM6, TOMM7, TPI1, TRIB3, TUBA4A, TUBB3, TUBB4B, TUBB6, UBA52, UBB, UBE2D3, UBE2N, UBE2V2, UQCC1, UQCR10, UQCR11, UQCRB, UQCRFS1, UQCRH, UQCRQ, VAMP3, VDAC3, VIM,
VOPP1, VPS26A, YTHDF1, YWHAH, ZNHIT1

Down-regulated or lower (270):
ACLY, ACTB, ADAM10, ADAM15, ADAR, ADSL, AHCY, AHNAK, ANP32B, ANXA8, APLP2, ARL6IP1, ARPC1A, ARPC2, ASNS, ATIC, ATP5F1B, ATP5F1E, ATP6AP2, BLMH, BLOC1S5, BLTP2, BSG, BTF3, BZW1,
C6orf62, CALM2, CAPNS1, CAV1, CBFB, CCNB1, CCND2, CCNI, CCT2, CCT4, CCT6A, CCT7, CDCA4, CLNS1A, COASY, COL17A1, COL4A1, COPS4, CPNE3, CRK, CSDE1, CSE1L, CTCFL, CTNNB1, CYP51A1,
DCXR, DDB1, DDIT4, DDX21, DPM1, DUSP1, EEF1A1, EEF1B2, EEF1G, EEF2, EGR1, EIF2S3, EIF3A, EIF3E, EIF4A2, EIF4B, EIF4H, EIF5A, EIF6, ENO1, EPRS1, ETF1, FAM120A, FASN, FBL,
FDFT1, FKBP5, FLNA, FN1, FOLR1, FSCN1, G3BP1, GANAB, GAPDH, GARS1, GAS6, GJA1, GLO1, GLUL, GNAI2, GNAI3, GNAS, GNB2, GNL3, GNPDA1, H1-10, H3-3B, HLA-E, HMGB1, HMGCS1,
HMGN1, HNRNPA0, HNRNPA1, HNRNPA1P10, HNRNPA2B1, HNRNPF, HNRNPK, HNRNPL, HNRNPR, HNRNPU, HSP90AA1, HSP90AB1, HSPA1B, HSPD1, HUWE1, IARS1, IFRD2, IGF2BP2, ITGB4, KARS1, KDELR1, KPNA2, KPNA6, KPNB1, KRT14,
KRT17, KRT19, KRT5, KRT6A, KRT6B, KRT7, LAD1, LMNB1, LOC100505584, LSM4, MCM3, MFN2, MKNK2, MRPL35, MRPS33, MRTO4, MT1E, MT1F, MT1G, MT1H, MT1HL1, MT1X, MT2A, MYC, NACA,
NAP1L1, NAP1L4, NBPF20, NDUFA13, NHP2, NOLC1, NONO, NUCLEOLIN, NUSAP1, NUTF2, PA2G4, PABPC1, PABPC3, PCBP1, PCBP2, PDHX, PKM, PKP3, PLEC, PLK1, PMEPA1, PPA1, PPCS, PPP1CA, PRPF40A,
PRR11, PSAP, PSAT1, PSMA4, PSMA7, PSMB2, PSMD13, PTGES3, PXN, RACK1, RAD23A, RAN, RDX, RHOA, RLIM, RPL11, RPL12, RPL13AP6, RPL14, RPL21, RPL23, RPL27, RPL3, RPL37, RPL37A,
RPL5, RPL6, RPL7A, RPL8, RPL9, RPLP0, RPN2, RPS3, RPS3A, RPS4X, RPS6, RPS8, RPS9, RRM2, RTN4, SCD, SCRN1, SEC61A1, SEC61G, SEPHS2, SEPTIN2, SERBP1, SERPINE1, SERPINE2, SET,
SETP4, SLC26A2, SLC38A2, SLC6A8, SLC7A5, SNRPB2, SNRPF, SOWAHC, SRPK1, SRPRA, SRSF2, SSRP1, STOM, STT3A, SUCLG1, SYNCRIP, TARS1, TCOF1, TFPI2, THBS1, TKT, TMBIM6, TMEM14B, TNFRSF12A, TNS4,
TOMM20, TOP1, TOP2A, TPX2, TRIM28, TUBA1B, TUBA1C, TUBB, TXNL1, U2AF1, UBC, UBE2C, UBE2D2, USP14, YBX1, YTHDF2, YWHAB, YWHAE, YWHAZ, ZWINT
